Set: CPC015 A549 24H-triclosan-10.0
Species: Homo sapiens
Database: Enrichr library LINCS L1000 Chem Pert
Set type: genes differentially expressed after treatment with a drug or compound
Resource: https://clue.io/

Up-regulated or higher (53):
ERG, ACKR4, TARBP1, ADCY2, BAHD1, EFNA4, HCG4B, HOXA10, TRIM13, CACTIN, CD47, CIB2, RRP8, CREB1, SMAD3, HNRNPH2, ATXN7L1, HEMK1, EPHB2, CLCNKB, CBLL1, THAP11, C2CD5, MBNL1, H2AJ,
IDH2, HHLA1, CASKIN2, CCDC92, GRID2, PRKAR1A, AOX1, CTAG2, CACNA1I, SNCA, ATP6V0E2, ADH5, CLN5, GABRA4, ATF4, APEH, AMOT, ATP6V0C, HNF4A, DPT, DSP, KRAS, HLF, WIPI1, C5,
STK10, CASP10, NPC1

Down-regulated or lower (44):
BCAT1 ATP9A KCND3 LHCGR KRT32 NR4A2 GBE1 CDC14B RPL18 SYNRG PPIA CAD SOX11 RHOV ALOX5AP BTD ANK1 OR7A5 DUSP3 PLEKHH3 MELK AZGP1 NTRK2 ST7 PTMA
PKLR CDC27 AHCYL2 NR4A3 SMYD3 ANXA2P2 ADAMTS2 ITCH RETREG2 KCNK5 ESR1 DDX27 PODNL1 IMPDH1 HLA-DRA LPCAT4 COPS7B NOLC1 APMAP
